CRCGN016_MCF10A.TP53.M_24H:H08
Homo sapiens, Harmonizome dataset Carcinogenome Chemical Perturbation Carcinogenicity Signatures

3,3',5,5'-tetrabromobisphenol a 33.66 um perturbation at 24 h in MCF10A.TP53.M (Carcinogenome)

Set type: small molecule perturbation
Association: gene-small molecule perturbation associations by differential expression of gene following small molecule perturbation
Measurement: gene expression by L1000 assay

Increased expression (1000):
HMOX1, PCK2, TXNRD1, MTHFD2, CADM1, GLRX, CXCL2, CHAC1, HYOU1, LOXL1, DDX10, WIF1, SARS1, FUT1, CCNA1, SQSTM1, RAP1GAP, CRELD2, MYL9, GFOD1, NUCB2, TIMP2, UBE2L6, SLC6A9, RPS6KA2,
LOC102724560, ARHGEF2, GHR, STIMATE, WDR7, NGRN, CARS1, PPP1R13B, PLCB3, SLC1A4, SPIN2A, GARS1, ANKRD44, PDIA2, DNMT3A, TESK1, ASNS, TERT, IFNAR1, TRIB3, GRIN2A, ZNF345, RFX3, H2BC21, FGFR4,
UBQLN2, KIF26B, PRDM14, WARS1, CNTN2, ARID5B, CAB39L, PNLIPRP1, GTPBP2, INHBE, COMP, KCNE2, FBXL12, NACAD, KIR3DL1, UGDH, PODNL1, PRKCE, ITFG1, LRIT1, PROP1, GFPT1, PHOX2A, NALF1, TMEM184B,
RPS6KA6, RALA, SLCO3A1, USB1, LARP6, CAPN11, UNC5B, HHLA1, TLX2, IFT54, GPC1, KIR2DS2, TES, BAMBI, G6PC2, ADAM11, SCPEP1, CLDN14, ABCC1, RAPGEF3, ICAM5, LALBA, EDN1, P2RX3, PLA2G2F,
SEMA5A, ZNF682, CCDC177, SEC14L5, OMP, IQSEC2, TGM5, ST3GAL1, THPO, KIAA1614, ADAMTS12, DOT1L, AIPL1, OR1E1, CA6, NECAB2, EMILIN2, ASCL3, GRIK4, KATNB1, WRNIP1, GPR63, VEGFA, ATP4B, ARSA,
INHBC, KIR2DS4, GNG13, IL37, PTK2B, H2BC3, OR1D2, EFCAB6, MOGAT3, CHRNB4, PCYT1B, KIF5C, GPR50, CELA2B, ZFPM2, KIR2DL4, MOCS1, KIAA0319, CCDC30, TTLL7, SLC9A2, SLC34A1, TBX2, PCDHB1, CEP164,
OR10H3, OPRK1, ZNF696, ALOXE3, ZNF235, PPIB, CYP26A1, PIK3CA, FOLH1, RFNG, CYSLTR2, PPP1R14D, CIBAR1, KIR3DL2, GSDMB, LMAN1L, FST, RGS16, PLPPR4, TEK, CHRFAM7A, A4GNT, KIT, KRT83, ZNF549,
OR2C1, FBXL7, OR3A1, SIGLEC6, SLC30A4, NUPR1, IL1B, SCRN1, OR2H1, ACTL6B, RUSC2, SULF1, TAC3, THY1, OXT, SLC38A2, TNFRSF10D, SYN3, NHERF2, NXPH4, MILR1, CEACAM4, PCDHB8, ZSCAN2, MTNR1A,
DAGLA, B3GALT1, TRPA1, DIPK2B, PACC1, SORCS3, TSNAXIP1, INA, KIR2DL5A, MAPK11, OR10J1, ASGR2, ADCYAP1R1, COL8A2, RIMS3, CTSL, SLC2A11, AKAP5, GPR137, ROBO3, RAB21, IL25, NPHP1, CSRNP3, ZC3H12A,
DNAI4, FYN, HERPUD1, SLC2A4, C5AR2, TBX6, DNAH3, AANAT, TLX3, ALX3, GRIN2B, RBPJL, NPBWR2, JCAD, DCSTAMP, HTR3B, PPFIA2, OR2F1, SLC18A3, LOC102725023, NEUROG3, KIAA0408, ZNF257, INHBB, PDZD7,
MMP1, CFAP46, GALR3, JCHAIN, UBQLN3, AMELX, FOXH1, SEPTIN4, KCNA1, PPOX, GDI1, CACNA1C, B3GNT3, GJC2, KCNH1, FGF5, NTRK1, PCDHGB5, CAPN9, KIF24, PPP1R16B, SAMD4B, STXBP5L, DOC2B, PPEF1,
EFR3B, THRB, PEX5L, OR2B6, ARL4C, PHKG2, TEP1, TEX28, BMP15, PCDHA2, DNAH6, PGPEP1, FOS, FGF20, MAGEC3, RASL10A, FRMD1, ANO2, IL1RAPL2, DIPK1A, TAS2R7, GJB4, HAPLN2, ALAS1, STC2,
PRKACG, CRIPTO3, FEZF2, KLK14, PRDM9, SOX2, SNAP29, GRM3, WNT11, GHSR, B3GALT4, SLC1A7, MC5R, KLK1, CRX, CNNM2, SLC5A2, TMEM8B, EIF2B4, ADAMTS6, OR2S2, PAX4, CHRM5, SCN4A, MCHR1,
CACNG2, MMP24, CIRSR, KCNC1, DRP2, TREX2, ZNF471, OR1E2, CHRNA3, ADAT1, NFATC4, TREH, ASXL3, TUT1, AMN, DNAJC17, TAAR5, ONECUT1, TRIM49B, IL26, LATS1, FSHR, CA7, ZBTB39, H2BC15,
WASHC5, ADORA1, KCNK10, BTG4, CIAO3, BPY2B, MC3R, CTIF, CCL2, FSD1, MLNR, RASL11B, PRH1-TAS2R14, POU6F2, P4HA2, LINC02854, MAPK12, TACR3, CABP5, DRD1, SLC1A5, BRSK2, USH2A, SUPV3L1, PDE1B,
GABRG3, JHY, AP3B2, TCP10L, FGF6, FCHO1, CFAP68, LY6G6C, RIPPLY3, FRMPD1, APOBR, HTR2C, KCNB2, TRPV5, PRKG1, PTPRK, TMEM143, TMC7, NOMO3, ST8SIA2, OR11A1, GRPR, PTPRN, PRAMEF10, TRIM46,
CHST5, ETV3, ZNF154, TRIM45, PRAMEF13, LOC128966586, IL12RB1, CLDN17, CHRM2, KRTAP2-3, ADRA2B, SSTR3, ITGA2, LRIG2, HOXC5, ZFR2, SHC1, PHAF1, LPA, ZNF343, SCN8A, CPED1, NHERF4, BSDC1, GAS6,
THBS3, WNT3, PRSS50, MAFG, CLXN, SLC7A11, SLC28A3, DBF4B, PDE12, CSPP1, GPR21, MBTD1, BMP4, CNTN5, TRIM49D2, NR1H2, MOBP, BTNL2, CMKLR2, ADAM2, MS4A2, TEX12, IMPG1, DRD3, S1PR5,
MAP1B, KIR3DL3, P2RY4, PLA2G4A, PGAP3, CYSLTR1, ANXA9, TBXA2R, ACVRL1, DGKB, AVPR2, PRDM12, GHRH, CXCL3, GRIN2C, ARR3, KPLCE, SAGE1, HAO1, PRLH, ZBTB44, ULBP1, CDH9, PTPN21, KIAA0930,
OR10H1, GRM5, MYO3A, GPR75, KRTAP1-1, TCIRG1, ADCY10, IFNA21, ZNF221, FFAR3, BMP10, AVPR1A, KMT2D, MAG, PPP2R5B, CPLX3, PRSS16, MMP9, SLC13A4, GPATCH2L, DNAH2, SBDS, CA5B, HRH2, ATXN3L,
EXD3, GPLD1, FAABTP, ZNF611, MAN2C1, TP73, ST18, EDA, CBLIF, RFPL1, NOS1AP, B3GALT5, POU3F3, FSTL4, LHX3, SCAMP5, SCN10A, RNF39, KERA, TBC1D30, UNC13A, DOC2A, CIITA, CHST4, ANXA10,
AICDA, NPVF, ACR, PACS1, TRAPPC14, NTN1, SARM1, PCDHA6, SYNE3, ADAMTS5, MAGI2, NEU3, PDHA2, MMP2, ANGPTL2, INSRR, SIL1, SH2D3C, OVOL1, ZNRF4, RNF122, TRANK1, KRTAP1-3, GNL1, DPEP1,
NEUROG2, ZNF780B, IL33R, GLT8D2, TTC22, COPZ2, CELF3, SLC6A11, SSTR2, LGALS13, ARPIN-AP3S2, AGAP2, KRT37, TMEM53, CDIP1, CARD14, APOB, APOL3, FOXC2, FETUB, ST8SIA3, FGFR2, PRMT8, ACVR2B, ZNF613,
EPAS1, ADCYAP1, GRIA4, HESX1, ZNF749, TAPT1, KRT2, HLX, TF, CLUL1, MEF2B, PYCR1, DUSP8, ANKS1B, SLC4A5, ZNF674, SNX13, PTPRD, SNX7, GFRA4, CYP4F11, LMX1B, CPA1, KATNIP, ZNG1A,
TUB, CCDC57, IGFBP3, DLX5, TMOD2, ADAM18, RIC3, DRD5, AVPR1B, NRXN3, CYP39A1, BEST2, MYRF, PTPN1, KRT3, CETN1, LINC02210-CRHR1, AP4E1, SERPINA6, HHIPL2, PRDM11, KCNJ5, COQ8B, LOC100652777, HTR6,
CRYBA4, ZNF362, PDE1C, KCNH6, SLC6A5, IL22, OBSCN, CDC42BPA, SCN9A, GJA9, LOC124900193, DGKG, CD248, KLHL35, KLF8, PGLYRP4, SLC1A2, RHCE, PMFBP1, RTN1, SLC8A2, NR5A1, ERN1, C2CD2, DNAI7,
USP27X, PAMR1, SCN3A, EFNB3, UPK1A, MADCAM1, RAB3B, KRT9, BARX1, CEP41, GNGT1, ADAMTS2, SLIT3, DUSP28, CYP2C19, CD40, APOE, PLA2G2E, NXPH3, TAS2R16, RAB30, CELA3B, RUNX1T1, ALPK1, IFNW1,
NMBR, CAMTA2, IBSP, ZFYVE9, CDKL5, MOG, PPP4R4, GNAT2, CALML3, CDH12, SYP, OR12D2, KLRF1, GRB7, IL36RN, COL5A3, TBCEL, ZIC3, MMP23B, ESS2, IL9R, ZNF778, PLCB1, CDPF1, MKNK1,
FAT1, LIPF, MORC1, MSX2, TASL, BMP8A, SLC5A4, SRCAP, PITPNM3, JUN, DLGAP4, H2BC17, GEMIN7, OLFM4, DNAJC6, GPR173, GCNT4, PPM1E, GPX2, PSPN, PDE5A, GPR32, GBX2, APOL1, LONRF3,
RASGRP3, MLLT1, AQP8, TSKS, PROZ, PLSCR2, PRX, NTN3, SPATA7, SLAMF8, RALYL, MAGIX, ZNF804A, MOB3B, SPSB1, PHGDH, PDE6H, GABRA4, TAF6L, PPIL6, PSORS1C1, TMPRSS5, ZNF215, CACNA1F, GUCY2F,
PCDHGA9, ADH1A, FGA, CFAP69, SPTBN5, C8B, SOCS2, NFASC, KIF1A, NYX, HTR1E, SLC36A1, AIFM2, CCL27, CELA3A, FRMPD4, POU4F3, CYP2C8, GPRC5D, TEX13B, MSI1, KCTD17, RCVRN, NEUROD2, AARS1,
CFAP43, FBXW10B, PLA2R1, TAS2R10, TMEM212, TAS2R3, GJD2, H2AP, NCR1, HOXA3, CPLANE2, TRAPPC6A, SOX1, IMPG2, ATP8B3, DOCK4, ARL4D, HABP2, NRDE2, ACVR1B, LCE2B, EFNA5, SLC22A13, DNAJB9, EPS8L3,
LRRC3, PLGLB2, CD101, SEL1L, CRYGA, JPH3, PTGDR2, CAMK2B, TAS2R4, IFNA2, CDX4, MRLN, KLHL1, TRHDE, SLC39A2, HCN4, CBLN1, ZNF585B, PLA2G7, ZNF440, ZNF415, ENAH, KRTAP9-9, LOC128125814, PLEKHA6,
SCN3B, SLC26A1, TMEM74B, RUNDC3A, FGF23, KSR1, RRH, MYH14, GRIP2, PDGFRA, KCTD15, DKK3, GNAT1, POFUT2, CLEC5A, NRIP2, ZC2HC1C, MARK2, GAD2, OR1A2, LOC124906280, TEX14, VSIG2, CNNM4, DNAH9,
KCNAB1, ZNF500, CDON, HTR7, TNP2, PTTG2, CSNK1E, IGFBP5, CHIA, NPY4R2, TAS2R8, SOX14, ZNF155, NHLH2, NPY2R, SNAP25, ZNF250, STX4, GLRA3, INPP5J, ELL, NRXN2, SSBP3, MGAM2, PLCH2,
SYT5, PRODH2, OR2J3, NCR2, TSBP1, GABRQ, TULP2, TDRKH, TRIB1, ADGB, ATM, GNRHR, CNGB1, ZNF214, STARD5, H1-1, GRM7, OR1G1, KCNJ9, HOXB1, SEMA7A, PHF13, SAMD14, FNDC8, ZNF446,
TAF4B, PGK2, LUZP4, CORT, YIPF3, PCDHGA11, ZNF391, IL23A, DYNC2H1, WNT6, PLD2, IFNA5, PTPRU, GCM2, CASP10, IFNA7, SMR3A, CRYGB, USP29, TRIM10, GUCA1ANB-GUCA1A, PDE6B, EMX1, PRAMEF26, ELMO1,
ACOXL, SP4, RFPL3, CEMP1, FGF21, SERPINE1, PROX1, FGD2, DAO, CDH8, GUCY1A2, GPR162, SIGLEC8, IL3, DTX3, COLQ, TLL2, TTYH1, RNF125, ENTREP2, KCNMB3, NOVA2, TMPRSS6, BCL2L2, EFNA2,
PTGER1, OSGIN1, ZNF768, MUC13, FOXD3, MAGEB3, ACTL8, ZNF688, TUBA8, CD300C, ANP32D, ZNF701, HCRTR1, BET1L, ASB4, CDHR2, SPATA31A3, RAG2, PAF1, CACNA1E, AMBP, FOXB1, ABCD2, TRIM13, SCN2B,
VPS16, PYHIN1, DNAJC28, IFNA8, ACTL7B, KCNJ4, HPSE2, MACO1, C5, TACR2, OR2B2, APOL5, CRYBA2, TAS2R1, MMP17, MTMR7, SLC24A4, HAO2, ZIC4, SHB, SGF29, TNFSF15, PRELP, PEDS1, ZC4H2

Decreased expression (990):
MSMO1, STMN1, DCK, PCNA, CCNB2, HDAC2, YME1L1, CCNA2, EZH2, CDC20, SUV39H1, POLE2, UBE2C, TIMM9, LBR, SDHB, NLRP2B, TOP2A, S100A4, AKT1, PAFAH1B3, HMGCS1, CRTAP, CDK4, PYGL,
HSPB1, BACE2, MYC, MCM3, CDK1, PSME1, PLK1, TEX10, RPA3, CD320, PCCB, HMG20B, NUSAP1, ANKRD10, CKS2, MRPL3, TACC3, UQCR10, CDC25B, DLGAP5, ANXA7, CAB39, KIF14, TTK, CDK7,
MAD2L1, MRPS16, TSPAN6, IARS2, FASTKD5, ASF1B, GINS2, PSMG1, POLR1A, FABP5, PPP2R3C, DNAJC9, GTF2A2, ITGAE, CENPA, CPNE3, TMCO1, VRK1, BIRC5, RFC2, SLC25A46, PRPF4, COMMD3-BMI1, RBM14-RBM4, RMI1,
MKRN2, ANXA2, RPL36, SH3D19, PBK, PRMT1, SESN1, ARL6IP5, ADH5, DBF4, B4GAT1, SCYL3, MELK, KIF20A, TRMT5, LSM4, HSPA14, RAD23B, CSTF3, PCBD1, GRSF1, AMDHD2, POLR2K, CDCA3, ECD,
NME4, XPO1, PDSS1, BOLA1, AURKA, HNRNPF, CKAP2, PPA2, CHEK2, POLE3, TOP2B, LSM3, SPDL1, COQ3, ABITRAM, MRPL17, NIT2, UBP1, OXSM, CENPU, CAPN7, NHP2, ADGRE5, TBP, ZDHHC6,
PMPCA, ATP6V1G1, CBR3, UFM1, YTHDF2, PAXIP1, NPC2, CTNNAL1, DHX29, DDB2, NOL8, GGNBP2, PGAM4, FSTL3, NUP205, NDUFB6, RPP30, PRKAG1, UBE3C, SNRPE, PGM1, INSIG1, EAPP, WAPL, RNPS1,
MRPS2, TRAPPC3, PMF1-BGLAP, ABCE1, TMEM11, MRPL12, ELOVL6, NCAPG2, OXCT1, CCT3, CCDC86, SDHC, CDC123, KDM1A, FASTKD3, PTER, ANKRD17, CDKN3, ELAVL1, CCT4, NIPSNAP1, OXA1L, RUVBL1, SLC37A4, ACP6,
TDP1, HNRNPA2B1, SLC41A3, BLMH, NDUFA8, MCM10, PPP2R2A, RLIG1, LSM2, BZW2, HEXIM1, NNT, COQ2, SNRPF, MRPL23, ZWILCH, ADI1, GNPDA1, TCERG1, SEMA4D, MAP3K4, TATDN2, HSDL2, UQCRFS1, ARPC1A,
MEMO1, YTHDC1, ECHDC1, SRSF2, HADH, SNRPG, PSMD8, SRSF3, MRPS30, DTYMK, CENPS-CORT, UBE2E1, NPR2, B2M, NPLOC4, IDI1, LYPLA1, HOXA5, RPS27A, PUM2, CAPRIN1, NAT10, GTF2H5, MRPL33, GTF3C4,
TOMM6, POLR3K, TFB1M, CCT7, ISCA1, ZBTB11, ASCC3, NDUFA3, CBX3, ANP32B, HJURP, PARP1, TGFBR2, TARBP1, CUTC, NAA15, DDX46, PUF60, DNTTIP2, TEFM, TRIM32, TPX2, SNRPB, ANP32E, SPTLC1,
NDUFA7, ESD, TRA2B, VPS26A, IMPA2, ARL6IP1, BAG3, MTPAP, SKP1, TOR1A, PSMD10, HSPE1, DSN1, RAN, PPP1CA, HSPA4L, LDHD, POLA2, ASPM, PRUNE1, GYS1, PIK3R4, MFF, PARP4, TIMM23,
FBXL5, HAUS4, EXOSC8, PPIE, HNRNPR, MRPS7, RDH11, RPL36AL, STOML2, HACD3, HNRNPH2, UPF2, RPL21, CMC2, ARHGAP19, GALNT11, BCL7B, RNASE7, SELL, MDH1, NPY, NSDHL, HMGB2, ANAPC1, PTBP3,
NEDD8, GET3, BICD2, HMGB1, CEBPZ, VBP1, CRYZ, RBM23, CRYL1, PITRM1, STXBP2, COMMD3, RWDD2B, RACGAP1, BTN3A2, GLB1, ALG6, DDX39A, RPL26L1, SNUPN, XRCC5, SS18L2, TRIM28, TFB2M, DEPDC1,
STAT3, ZNF143, TMEM187, RPS27, PPP1CB, FDFT1, TASOR, ANXA3, ITGB3BP, IBTK, HMMR, DHX15, NUP37, DEK, NUP62, GTF2E2, RFC3, TSPAN3, HNRNPDL, FBXW2, PLAC8, MRPS35, TRIP10, CNBP, ATP5MC3,
TIMM13, UIMC1, RPL22, AKAP10, TSEN2, SSNA1, PRKCH, FKBP3, PRMT5, SRSF7, GNB2, NELFCD, MIS18A, ICAM3, ATP5F1C, CUEDC2, NCOA4, HNRNPK, RETREG3, COX6B1, TSPAN14, BST2, PSMG2, ZNF207, ZNHIT3,
ARFIP2, NMI, ERH, DNM1L, RTRAF, WDR82, MNAT1, APPL1, GRPEL1, NUP133, WDR43, SNRPD2, PPP1R8, GTPBP8, SMC4, TUBA1B, NOLC1, NUP54, CISD1, TMX1, COASY, RPS15A, CD164, UBA2, SUZ12,
TRIP13, UBA3, TP53RK, FIRRM, KIF11, POLA1, ETFB, MAPKAPK3, SYPL1, CASC3, CSE1L, GLOD4, PSPC1, OSGEPL1, EXOSC9, THOC7, LSM7, ZNF443, PFAS, ZMYM2, ZNF106, USP1, TIPIN, YTHDF3, PTPN13,
CLOCK, POMZP3, FRG1, SACS, MSL2, BLVRA, CDC23, RPL12, CNOT7, WDR83OS, SNX17, HOXA10, RPS3A, COX17, ALDH9A1, UBB, WDR12, SIGMAR1, MED4, PHF2, BAZ1A, NDUFB3, TRIP6, GALNT12, ABCF3,
DCAF6, ENDOG, AURKB, SEC61A1, SSBP1, H2AZ1, FIS1, CCNG1, CCNC, NAP1L4, MYCBP, PSMA4, KAT7, LRIG1, NELFB, CARMIL1, PARP2, RHOA, PRPF39, NOC3L, SASH3, AP5M1, PPARG, BRD3, EIF4E,
MICU2, RFC5, NCBP2, PGRMC1, EMC8, SUB1, NCAPH, GEMIN4, KHDC4, AUH, RAI1, PHF11, NIPSNAP2, AFG3L2, PCF11, NDUFC1, BZW1, SNRNP25, FUS, BCLAF1, CRIPT, KRR1, DERA, MAPK9, GDI2,
LRBA, UGCG, NEIL3, SLIRP, SPAG5, PSMA3, SNRPB2, RPS26, U2SURP, ZNF189, MYO5C, RPS25, MRPS33, ARHGAP12, MCM7, SDHAF3, CEP55, SRPRB, UQCC1, POLR2B, SLC25A36, CDCA4, RPS11, BARD1, ELP4,
COMMD8, AGPAT5, MLEC, KANSL2, PFN1, BCL11B, SHOC2, TMOD3, MED28, DCPS, RPL32, WDR1, RPS19, ACYP1, SINHCAF, KIF20B, BUD23, TMSB10, HMGN1, TXNDC9, MCM6, RPL18, NISCH, PRKCB, RPS8,
ZBTB24, RPL14, POP5, MRPL42, EIF4A3, RYK, TIMP4, ING1, RPL17-C18orf32, EEF1A1, STAT6, SETMAR, DTL, RPS6KA3, MRPL34, CKAP5, ZBTB35, CLPP, HSD17B12, GGH, PRPS2, TMPO, SHQ1, TMSB4X, RPL9,
SRP9, RPS10, RPLP0, ACOD1, RPL29, RPLP1, SRSF9, LGALS3BP, TNFAIP8, FXN, KANSL1, DBR1, BHLHE40, CD151, STX10, SIX1, UXT, CYREN, SHMT1, RPP38, TUBG1, ACTR6, KIF23, TLK2, ACTG1,
RPS4X, TMEM106C, SLC25A11, DUS1L, BTAF1, ALDH18A1, C2CD5, ARPP19, FANCI, ATP5PF, TMEM126B, HACD2, URI1, DAG1, SEH1L, UBE2D1, PPP2R1A, CBX1, HERC5, PCNP, CACYBP, RPL41, COX16, TMEM168, RFX7,
ADRB2, TDRD7, GTF2IRD1, SF3B3, UBE2M, GIN1, UBE2V2, SMARCD2, RPS18, CCDC59, RBM47, ILK, CNPY3, ATP5IF1, SEC23IP, PPIA, NXT1, IDH3A, DPH2, PSMB8, DNAJB1, PRELID3B, PPIH, MKI67, GADD45GIP1,
RPL13A, SLC30A9, MRPL16, ANP32A, ABHD10, IFRD2, HELZ, GPX3, PNPO, SLC25A2, BRIX1, PDCD2, SPPL2A, ADIPOR2, PTGES3, SELENOW, RPL27A, TBC1D4, ERCC6L, MCM9, MYBL2, RPL23A, ZNF148, MRFAP1L1, ATP5MF,
FBXL4, TMED3, MGST2, FEN1, ATP6V0E1, SYNE2, GRWD1, STOM, ZNF185, CHPT1, HSD17B7, POMP, RSU1, PTMA, S100A11, PSRC1, CCT5, MCM5, DHRS11, KIF15, GEMIN2, PALB2, RCHY1, SIRAL2, ARGLU1,
RPS13, MCMBP, TMEM267, TTC19, IFITM2, RAB33B, LAPTM4B, USPL1, ZNF274, RPL36A, MBIP, GDE1, MARCHF7, CENPN, UNG, TRAPPC4, PMEPA1, DONSON, SNX5, TAF15, SEPHS1, IMMT, UBL5, SLK, XPO6,
OTUD3, LIPT1, PPP3CB, NUCKS1, VANGL1, XPO7, KRT10, ISCU, SDAD1, ATG5, GPATCH8, HEATR3, BLCAP, PALS1, NDN, KIF18A, LYRM2, FIP1L1, PABPC1, OLA1, UTP3, RPLP2, MPHOSPH10, RAB5A, LIN7C,
ADNP, RBM3, ACSL3, CHMP6, PRC1, CTPS1, CRY1, UBE2NL, TSPYL1, WDR6, FAM216A, GOLPH3, GPN3, DSG2, TIA1, RPS2, KBTBD11, RPL7A, CNPY2, INTS12, SNRPA1, JPT1, NIP7, LAGE3, HNRNPD,
DAZAP1, STARD13, BID, UBE2S, ABI1, TSTD2, DHFR, NDUFA1, UBAP1, SPCS1, GGCT, SUPT16H, TUBA1C, CYFIP2, TOMM70, SLC25A32, DDX50, FASTKD1, MRPL19, GNPAT, EXOSC10, AP2M1, POLR2H, GMPPB, NCAPG,
JPT2, SLC26A2, SNRPA, PEX3, MRS2, RPL34, ECPAS, HDGFL3, UNC119B, SLC27A5, PAICS, PXMP2, NIF3L1, OAS1, POLG2, PUS1, SIAH2, ZBTB25, PEBP1, MRPS22, NOL11, RAB5IF, CAPZA2, CDK2AP1, HNRNPUL1,
GPD1L, ACACA, CDC40, RBMX, DPY19L4, ATRIP, RETSAT, WAC, BORA, EPM2AIP1, MED21, CTR9, RHOT1, SMC5, MPHOSPH9, G3BP2, DNAJC15, RPL30, OXR1, LAMTOR2, ICE2, USP4, ZNF146, TMEM135, SKIC8,
DHTKD1, SPG21, SELENOF, GLRX5, PHB1, QDPR, POLR2M, DARS2, PTOV1, SAP18, PARG, SNX24, PRPF18, RPL27, ZMYND11, MICA, CEP76, MCUR1, SZRD1, IMPDH2, CSTF1, GATD3, RPS17, NDUFB11, PPID,
USP39, BRCA1, REST, FOXM1, NOAZFP, APEX1, HERC6, ANKRD28, PSMB7, ZWINT, OIP5, CLN5, ATP5ME, TMEM165, RIDA, BMPR1A, METTL18, KIF18B, SACM1L, DENR, NT5DC2, SRSF10, PDS5A, RPS7, HNRNPAB,
IFIT5, EIPR1, ZDHHC24, ASCC1, MIS12, CAVIN2, CPVL, SH3YL1, HSBP1, IFITM3, PDIA5, NDUFA10, TSNAX, PTTG1, CASP7, BBS1, DNM1, PEX11B, MTREX, HLTF, TTI2, REEP4, CSK, CETN3, DCPH1,
SNX3, SERBP1, MMS19, PAIP1, CCNF, TRIP12, EPB41L2, PNRC2, PRMT3, TOM1L1, TMEM14A, HEBP1, RNASEH2A, STUB1, ATP5MJ, FER, COMMD1, CAPNS1, RXRA, FOXC1, GCSH, CLTA, PLIN3, SEC23A, KPNA3,
GRB14, MAGED1, CUL1, EDF1, ALDH1A3, ARL10, GTF2I, IARS1, RPL7, GALE, RPS23, KIAA0586, SPTSSA, HMGN2, EIF3E, SHROOM2, COL4A2, NDUFAB1, ARPC1B, BUB3, PNISR, MTDH, HSPD1, ANKLE2, RPS24,
SLC35F2, COA3, RAB11A, C1GALT1C1, CENPM, COPZ1, YEATS4, SRRM1, MGST3, KYAT1, SEC11A, TCIM, TTF1, PIGF, PCMT1
